Gene list: SRF KO MOUSE GSE34545 CREEDSID GENE 2884
Species: Mus musculus
Database: Enrichr library TF Perturbations Followed by Expression
Study: GSE34545
Set type: genes differentially expressed after knockdown, knockout, mutation or overexpression of the named gene
Resource: http://www.ncbi.nlm.nih.gov/geo/

Up-regulated or higher (367):
Psmb10, Adtrp, Cd24a, Ang, Rhpn2, Bmp6, Kcna1, Cdc42ep2, Ablim3, Eps8, Timp1, Sdf2l1, Golm1, Slc28a2, Rgs10, Hopx, Nppa, Pdk4, Lrrn4cl, Xaf1, Nlrc5, Irgm1, Cd48, Inmt, Slpi,
Lpl, Bicc1, Pla2g7, Ptprb, Lgals3bp, C1qc, Serpinf1, Plbd1, Ugt1a10, Atp10d, Rnf125, Il15, Apoe, Tspan11, Gcnt1, Clec3b, Alb, Klhl6, Clec14a, Fyn, Cmtm3, Grm3, Dcn, Bmp4, Fap,
Ifih1, Cacna1g, Adgrl4, Plscr4, Ppbp, S1pr1, Fbln1, Pdpn, Afap1l2, Smoc2, Hhex, Basp1, Penk, Plcg2, Cxcl10, Chst15, Dab2, Kctd12, Podxl, Clec1a, Myl3, Gbp3, Sfrp4, Casp1, Fhl2,
Arhgdib, Mthfd2, Clec10a, Lpar1, Clmp, Gfpt2, C3, Adgra2, Pdgfra, Klk10, Il2rg, Ifit3, Cidec, Pon1, Wasf1, Gdf10, Serping1, Adh7, LILRB1, Phlda1, Ecscr, Aif1, Raph1, Adgre1, Cp,
Mal, Naalad2, Gpsm3, Chst1, Gbp7, Lcn2, Hs3st1, Calml4, Svep1, Igf1, Rgs17, Retn, Lsr, Myl2, Xdh, Tek, Hpse, Col8a2, Myrip, Cd52, Fez1, Fermt3, Adcy4, Fbln7, Stap2,
Hal, Vwf, Rtp4, Cygb, Tril, Cd274, Adgrf5, Ccl8, Meox2, She, Plac8, Tmem119, Irf1, Pak3, Adamtsl2, Ncf4, Ifi44, Tmem204, Tmem176a, Sox17, Acan, Procr, Il33, Man1c1, Scara5,
Ubd, Fmo1, Sned1, Afap1l1, Itgb2, Srgn, Gdpd3, Spp1, Cd74, Hfe, Lgi2, Csf1r, Jchain, SAA3P, Oas2, Gbp2, Cpxm2, Myzap, Clec7a, Col4a4, Lcp1, Grem2, Steap4, Sorcs2, Kcnt2,
Heph, Isl1, Ebf2, Aldh1a1, Shisa3, Cd163, Cd53, Trim2, C1galt1, Slco2a1, Fam107a, Anpep, Shank3, Stab1, Klf4, Ucp1, Ly6e, Emcn, Gda, Aspa, Ptprc, Adgrd1, Tal1, Ctsk, Il5,
Alox5ap, Nos3, Cd14, Selp, C4b, Lgals9, Podn, Marcks, Unc45b, Coxfa4l2, Gbp6, Acot1, Tmem88, Cadps2, Lst1, Bace2, Fcer1g, Tmem176b, Usp18, Tgfbi, Dpep1, Heg1, Prg4, Sult1a1, Gpm6b,
Iglc2, Rasa3, Folr2, Ccl11, Fmod, Lbp, Ifit1, Ildr2, Arhgef15, Cybb, Mbp, Emilin2, Entpd2, Tnfaip8l2, Card10, Cd68, Cyp2e1, Gimap4, Mrc1, Prss12, Fxyd6, Ly86, Rasd1, Lilrb4a, Lmo2,
Irf6, Mpeg1, Lyve1, Galnt15, G0s2, Ctss, Thy1, Gpld1, Psmb9, Iqgap2, Fgd5, Isg15, Acp5, Mmp3, Ramp2, C1qa, Twist2, Itpr3, Rftn1, Nherf2, Dll1, Igfbp3, Ido1, Sema3g, Ptgs1,
Ighg1, Nid1, Cd55, Cxcl16, GVINP1, Dpt, Gpr176, Vit, Tnfsf13b, Hspa12b, Lamc3, Tsc22d3, Irf7, Egflam, Unc93b1, Stmn2, Cox7a1, Sox18, Agmo, Enpp3, Gata2, Sncg, Icam1, Krt79, Pecam1,
Srpx, Rsad2, Tyrobp, Isg20, Rbp7, Gimap1, Klk8, Fcgr4, Pf4, Bmx, Ccl19, Pnp, Tie1, Itm2a, Lum, Samd12, C2, Kcnn4, Higd1b, Ccl5, Slc43a3, Ifi211, Egfl7, Gpihbp1, Ptger4,
Cmip, ADH1A, Mmp2, Fxyd5, Mmrn2, Efemp1, Pcolce, Cpxm1, Vipr2, Fcgr2b, Sfrp1, Lrp4, Plcxd3, Olfml3, Klf2, Apod, C1qtnf7, Cytl1, Wnt5a, Cldn5, Rnase4, Gp9, Arrb1, Rasip1, Hsd11b1,
Cd34, Ptprr, Gpx3, Tmem100, Cxcl9, Scn7a, Clic5, COX8BP, Mlf1, Nrp1, Hhip, Igfbp6, C1qb, Pthlh, Coro1a, Avpr1a, Icam2

Down-regulated or lower (124):
- Sparcl1 (SPARC-like 1)
- Flnc (filamin C, gamma)
- Jph2 (junctophilin 2)
- Popdc1 (popeye domain cAMP effector 1)
- Tmem38a (transmembrane protein 38A)
- Sync (syncoilin)
- Tes (testin LIM domain protein)
- Has3 (hyaluronan synthase 3)
- Ier3 (immediate early response 3)
- Sln (sarcolipin)
- Myrf (myelin regulatory factor)
- Ly75 (lymphocyte antigen 75)
- Dhrs3 (dehydrogenase/reductase 3)
- Btc (betacellulin, epidermal growth factor family member)
- Popdc2 (popeye domain containing 2)
- Fhod3 (formin homology 2 domain containing 3)
- Lrtm2 (leucine-rich repeats and transmembrane domains 2)
- Mdga1 (MAM domain containing glycosylphosphatidylinositol anchor 1)
- Eln (elastin)
- Pam (peptidylglycine alpha-amidating monooxygenase)
- Npas4 (neuronal PAS domain protein 4)
- Mfap5 (microfibrillar associated protein 5)
- Wnt16 (WNT family member 16)
- Pbk (PDZ binding kinase)
- Myl7 (myosin, light polypeptide 7, regulatory)
- Tnnt1 (troponin T1, skeletal, slow)
- Igfbp2 (insulin-like growth factor binding protein 2)
- Susd2 (sushi domain containing 2)
- Angptl6 (angiopoietin-like 6)
- Myl1 (myosin, light polypeptide 1)
- Lancl3 (LanC lantibiotic synthetase component C-like 3 (bacterial))
- Sema3a (sema domain, immunoglobulin domain (Ig), short basic domain, secreted, (semaphorin) 3A)
- Rbm45 (RNA binding motif protein 45)
- Chrna1 (cholinergic receptor nicotinic alpha 1 subunit)
- S1pr3 (sphingosine-1-phosphate receptor 3)
- Eml2 (echinoderm microtubule associated protein like 2)
- Galnt6 (polypeptide N-acetylgalactosaminyltransferase 6)
- Tgfb2 (transforming growth factor, beta 2)
- Cmya5 (cardiomyopathy associated 5)
- Bdh1 (3-hydroxybutyrate dehydrogenase, type 1)
- Emb (embigin)
- Adam11 (a disintegrin and metallopeptidase domain 11)
- Tyro3 (TYRO3 protein tyrosine kinase 3)
- Ptprz1 (protein tyrosine phosphatase receptor type Z, polypeptide 1)
- Nkx3-1 (NK3 homeobox 1)
- Pfn1 (profilin 1)
- Lrrc75b (leucine rich repeat containing 75B)
- Wif1 (Wnt inhibitory factor 1)
- Kank1 (KN motif and ankyrin repeat domains 1)
- Cela1 (chymotrypsin-like elastase family, member 1)
- Wdfy1 (WD repeat and FYVE domain containing 1)
- Tstd3 (thiosulfate sulfurtransferase (rhodanese)-like domain containing 3)
- Ctxn1 (cortexin 1)
- Gpsm2 (G-protein signalling modulator 2 (AGS3-like, C. elegans))
- Pwwp3b (PWWP domain containing 3B)
- Ereg (epiregulin)
- Ppp1r14a (protein phosphatase 1, regulatory inhibitor subunit 14A)
- Plaat1 (phospholipase A and acyltransferase 1)
- Slamf9 (SLAM family member 9)
- Rnd1 (Rho family GTPase 1)
- Tubb4a (tubulin, beta 4A class IVA)
- Fads2 (fatty acid desaturase 2)
- Myl4 (myosin, light polypeptide 4)
- Tnfrsf11a (tumor necrosis factor receptor superfamily, member 11a, NFKB activator)
- Galnt16 (polypeptide N-acetylgalactosaminyltransferase 16)
- Pik3r3 (phosphoinositide-3-kinase regulatory subunit 3)
- Ccdc62 (coiled-coil domain containing 62)
- Sema3c (sema domain, immunoglobulin domain (Ig), short basic domain, secreted, (semaphorin) 3C)
- Mybpc2 (myosin binding protein C, fast-type)
- Popdc3 (popeye domain containing 3)
- Hspa1l (heat shock protein 1-like)
- Des (desmin)
- Aknad1 (AKNA domain containing 1)
- Bag2 (BCL2-associated athanogene 2)
- Unc5d (unc-5 netrin receptor D)
- Sost (sclerostin)
- P2rx1 (purinergic receptor P2X, ligand-gated ion channel, 1)
- Glb1l2 (galactosidase, beta 1-like 2)
- Reep2 (receptor accessory protein 2)
- Cirbp (cold inducible RNA binding protein)
- Dusp10 (dual specificity phosphatase 10)
- Casq1 (calsequestrin 1)
- Optc (opticin)
- Pnck (pregnancy upregulated non-ubiquitously expressed CaM kinase)
- Pik3cb (phosphatidylinositol-4,5-bisphosphate 3-kinase catalytic subunit beta)
- Nptx2 (neuronal pentraxin 2)
- Itgb3 (integrin beta 3)
- Mical2 (microtubule associated monooxygenase, calponin and LIM domain containing 2)
- Igsf9 (immunoglobulin superfamily, member 9)
- Actg2 (actin, gamma 2, smooth muscle, enteric)
- Hamp (hepcidin antimicrobial peptide)
- Mybphl (myosin binding protein H-like)
- Synpo2 (synaptopodin 2)
- Mtss2 (MTSS I-BAR domain containing 2)
- Mcam (melanoma cell adhesion molecule)
- Itih3 (inter-alpha trypsin inhibitor, heavy chain 3)
- Dnajb5 (DnaJ heat shock protein family (Hsp40) member B5)
- Plcb4 (phospholipase C, beta 4)
- Krt18 (keratin 18)
- Map2k6 (mitogen-activated protein kinase kinase 6)
- Ppp1r36 (protein phosphatase 1, regulatory subunit 36)
- Adat2 (adenosine deaminase, tRNA-specific 2)
- Cav3 (caveolin 3)
- Kcnj15 (potassium inwardly-rectifying channel, subfamily J, member 15)
- Capn3 (calpain 3)
- Itga5 (integrin alpha 5 (fibronectin receptor alpha))
- Dtna (dystrobrevin alpha)
- Sh3rf2 (SH3 domain containing ring finger 2)
- Polr3d (polymerase (RNA) III (DNA directed) polypeptide D)
- Ankrd23 (ankyrin repeat domain 23)
- Msrb1 (methionine sulfoxide reductase B1)
- Tpcn2 (two pore segment channel 2)
- Mia (MIA SH3 domain containing)
- Cap1 (cyclase associated actin cytoskeleton regulatory protein 1)
- Cdh6 (cadherin 6)
- Fosb (Fos B proto-oncogene, AP-1 transcription factor subunit)
- Ap2a1 (adaptor-related protein complex 2, alpha 1 subunit)
- Actc1 (actin, alpha, cardiac muscle 1)
- Nr4a1 (nuclear receptor subfamily 4, group A, member 1)
- Ankrd1 (ankyrin repeat domain 1)
- Eppk1 (epiplakin 1)
- Dsp (desmoplakin)
- Sobp (sine oculis binding protein)
- Obscn (obscurin, cytoskeletal calmodulin and titin-interacting RhoGEF)
